Silenced gene: ZSWIM3
Species: Homo sapiens
Database: CM4AI KOLF21J CRISPRi Gene Perturbation Atlas, Harmonizome

Up-regulated genes (299):
ABCA4, ACER1, ACSM4, ADCY4, ADGRF3, ADGRF5, ADH1B, ADRA1B, AGAP2, AKIRIN1, ALX3, ANGPTL3, ANKUB1, APOF, APOL1, ARHGAP20, ARHGAP30, ARID2, ARL14EPL, ASIC3, ASIC5, ASPA, BFSP2, BTNL9, C11orf91,
C12orf75, C18orf63, C20orf204, C7orf57, CABCOCO1, CAGE1, CAPN14, CARD19, CASQ1, CBLB, CCDC187, CD28, CD69, CD79A, CDC123, CEACAM16, CFAP95, CHIT1, CHRFAM7A, CHRNA7, CILK1, CLCA1, CLDN16, CLEC3A, CLIC2,
CLIC5, CPA2, CRTC1, CSAG3, CSF3R, CSTL1, CTF1, CTRB1, CTSS, CTXN2, CTXN3, CYSLTR1, DAPP1, DAW1, DHH, DLX2, DMRT3, DNASE2B, DOCK7, DSC1, DUOX2, DYNAP, EID1, EIF2S3B, EIF3CL,
ELAVL4, EMC10, EMP1, ENTPD1, ERFE, ERGIC3, ERICH3, ERVK3-1, ESCO2, EVC2, EVPLL, FAM178B, FAM186A, FAM229B, FAM3D, FCGR2A, FEZ1, FITM1, FKBP4, FLACC1, FOXP3, FSCN2, FZD4, GALNT5, GALP,
GBA3, GBP6, GGT1, GLOD5, GNRHR, GOLGA8M, GPR4, GPR75, GRAP, GSTA1, GSTM2, H3C14, HHIPL2, HLA-DQB2, HLF, HSD17B4, HSP90AA1, HTR1B, IDI1, IGFBP7, IHO1, IL12RB1, IL17REL, IRAG2, IRX1,
IRX4, ISLR2, ITM2A, ITPKA, KATNAL2, KCNA7, KCNE4, KCNIP3, KLHL33, KLK6, KLRK1, KRT12, LAPTM5, LIMCH1, LMOD2, LRRC52, MAGIX, MINAR2, MPIG6B, MPO, MS4A14, MUC20, MYH4, MYPOP, NACA2,
NANOS3, NDUFC1, NEURL2, NOTUM, NOX1, NT5DC2, NUP54, NXNL1, NYX, OAS1, OOSP4A, OPRK1, OR2AG2, OR52H1, OR52N2, OR6B1, OR9H1, PALD1, PARP15, PAX2, PAX4, PAX8, PCLAF, PCP2, PDILT,
PDYN, PHF24, PINX1, PITX2, PIWIL1, POU5F1, PPP2R2B, PRB2, PRDM1, PRODH2, PRR29, PRSS35, PURB, QNG1, RAD51AP1, RASAL3, RBPJ, RGS8, RIIAD1, RNF227, ROM1, ROPN1, RP1, RPL10A, RSL1D1,
RSPO3, S100A14, S100A5, S100B, SAA2, SACK1F, SALL1, SCIMP, SCN10A, SCPPPQ1, SCRT2, SDR9C7, SEPTIN12, SERPINA10, SERPINA6, SERTM2, SFRP2, SGPL1, SHISA4, SLAMF1, SLC22A9, SLC26A3, SLC26A9, SLC28A2, SLC30A4,
SLC35G6, SLC37A2, SLC38A7, SLC46A3, SLC66A3, SLC6A17, SLC6A2, SMIM17, SMIM20, SMYD1, SNAPC4, SNX20, SNX31, SPDYC, SPDYE2B, SPDYE9, SPMIP1, SPMIP6, SPMIP9, SPRR2E, SSPN, ST3GAL6, SULT1A4, TAF1C, TAL2,
TEX13B, TEX13C, TGDS, TGOLN2, THADA, THAP7, THTPA, THUMPD2, TM4SF20, TMEM119, TNFSF10, TRIM50, TRIM60, TRIM66, TRIM77, TRMO, TRPM8, TUBB2B, TUBB8, TXLNB, U2AF1, UBA3, UBA7, UBE2S, UGDH,
URAD, USH1G, USP22, USP51, VSIR, VSTM1, VTA1, WASHC2A, WDR74, WDR93, XCL1, ZAR1L, ZBED1, ZDHHC18, ZEB2, ZFP42, ZIC4, ZNF12, ZNF124, ZNF132, ZNF17, ZNF266, ZNF445, ZPBP
